Organism: Mus musculus
Source: Enrichr library Gene Perturbations from GEO
Set type: genes differentially expressed after knockdown, knockout, mutation or overexpression of the named gene
Resource: http://www.ncbi.nlm.nih.gov/geo/

Up-regulated or higher (342):
4933427D06Rik, 6430548M08Rik, 9930111J21Rik2, Abca3, Abca5, Abca8b, Abcd2, Abtb2, Acan, Acer1, Acss2, Adam9, Adamts7, Adrb2, Ahi1, Alcam, Aldh1a2, Aldh3b3, Alox15, Alox5, Amot, Ap1s2, Ap1s3, Apcdd1, App,
Arhgap18, Arl3, Aspa, Atl1, Atp1a3, Atp1b2, Atp8a1, Atp8a2, Atp8b1, AU015228, AW551984, AY036118, B3galt1, Baiap2l1, BC080695, BC080696, Bicc1, Bmpr1b, Brdt, C1ql4, Cacna1b, Cacng7, Cadm4, Calr4, Capn6,
Cbs, Ccn1, Cd24a, Cdc50b, Cfap52, Cgn, Cgnl1, Chrna5, Clca1, Clcn5, Cldn6, Clu, Cnn1, Cnnm4, Cntn3, Coch, Col11a1, Cpeb1, Cpeb4, Cpm, Cpxm2, Crabp2, Crb2, Creg1, Crym,
Csrnp2, Csrp1, Cttnbp2, Cxcl10, Cyct, Cyp46a1, Dennd4a, Dgat2, Dkkl1, Dmrtc1c2, Dnajc12, Dner, Dock4, Dok5, Dusp1, Dusp4, Efr3b, Egr1, Eid3, Eif1ad15, Eif1ad6, Elovl2, Elovl4, Enpp1, Enpp5,
Entrep1, Epha1, Epha7, Esr2, Fbp2, Fbxo2, Fetub, Flvcr2, Fndc3c1, Fthl17e, Fv1, Gaa, Gabrr1, Galnt12, Galnt17, Gas6, Gatm, Glycam1, Gm13043, Gm4871, Gpc3, Gpcpd1, Gpm6a, Gpr155, Gpr50,
Grk5, Gucy1b1, H19, H1f0, H1f10, H2-Ab1, H2-K1, H2-L, H2-Q7, H2-Q8, H2ac1, H2bc1, H3c15, Herc3, Hmgn5, Hpse, Hsdl2, Hspa2, Htr5b, Id1, Id2, Ifi30, Igf2r, Igfbp3, Igfbp6,
Il1rap, Inpp4a, Itga4, Itga8, Itih5, Jak2, Jakmip2, Jph3, Kcna6, Kcnj14, Kcnn3, Kcnu1, Kdr, Kidins220, Kif1a, Kif21a, Kif21b, Klf17, Klhl36, Klk1b7-ps, Kremen2, Krt8, Krtap5-1, Lactb, Lamb3,
Letmd1, Lipa, Lpar6, Lrp2, Lrrn1, Ly6c1, Lyrm9, Mael, Mageb4, Magee1, Mal2, Map10, Map2, Mapk4, Marchf3, Mblac2, Mcoln3, Meioc, Meis1, Mfsd1, Mgst3, Micu1, Mov10l1, Moxd1, Mpp7,
Ms4a4d, Mt1, Mycbp2, Naaa, Ncam1, Ncan, Nedd9, Nefm, Nell2, Neto2, Nme5, Nnat, Nomo1, Npnt, Nptx2, Npy1r, Nrep, Nrgn, Nrip3, Nrk, Ntsr1, Nxf7, Nxpe4, Oprk1, Or2j6,
Or2y13, Or2y7, Or5d38, Osmr, Oxa1l, Padi2, Parm1, Pde2a, Peg10, Pgm2l1, Pik3cd, Plat, Ccn3, Pmaip1, Popdc3, Ppp1r36, Ppp4r4, Pramel17, Pramel19, Prkcb, Prkd1, Prokr2, Ptgr1, Ptpn13, Pwwp3b,
Rab3b, Rdh10, Reck, Reep5, Rem2, Ret, Rfpl4b, Rhox6, Ripk3, Zfp36, Rtn1, Scin, Sec11c, Sema4f, Serinc2, Serinc5, Serpina1c, Serpini1, Sesn3, Sgcb, Slc10a4-ps, Slc16a10, Slc16a7, Slc17a7, Slc23a2,
Gda, Slc25a31, Slc26a2, Slc2a12, Slc38a3, Slc40a1, Slc7a8, Smarca2, Smim48, Snx31, Sp4, Speer8-ps1, Spink2, Spire1, Spn, Spock3, Sppl2a, Sprr1a, Spry4, Srgap1, Stim1, Sv2a, Sycp1, Syne2, Syt1,
Taf7l, Tafa4, Tc2n, Tcaf2, Tceal3, Tcf19, Tcl1b4, Tdrkh, Tex11, Tex13b, Tex15, Tfap2c, Thbs4, Tinagl1, Tktl1, Tm7sf2, Tmeff2, Tmem59l, Tmem92, Trpc1, Tspan13, Tspan2, Tspan7, Ttc12, Ttc21b,
Ttll1, Twsg1, Txndc16, Ubash3b, Uggt2, Usp17la, Usp17lb, Usp17ld, Usp20, Vdr, Wdr17, Xpr1, Zcchc12, Zdhhc2, Zfp867, Zfp931, Zscan4b

Down-regulated or lower (258):
1810009A15Rik, 2410137M14Rik, 3110009E18Rik, Aard, Accsl, Adap1, Afg1l, Akip1, Akr1c18, Alpk3, Anks4b, Anp32-ps, Anp32b, Apobec3, Aven, AW209491, B3galt4, Baz2b, BC002059, BC028528, Bcat1, Bcat2, Bcl2l14, Bicral, Bmerb1,
Bola3, C77370, Ca2, Calhm4, Calml4, Casp7, Cbr3, Ccdc125, Ccdc137, Ccnd1, Cdk2ap1, Cenpm, Cfap144, Chchd1, Chmp4c, Cibar1, Cobl, Cyp2b23, D17H6S56E-5, Dapp1, Ddc, Def6, Dhdh, Dhrs4, Dmtn,
Dpp4, Dpy30, Ech1, Enah, Eng, Enpp3, Epb41l4a, Fam53b, Fbxw4, Fgf15, Fgf17, Fgf4, Fis1, Fntb, Folr1, Foxd3, Gbe1, Gdf3, Gli2, Glt1d1, Gm10548, Gm5886, Gpx2, Grb7, Gsta3,
Gtf2i, Gusb, H2-M5, Hck, Hdgf, Hirip3, Hmgb1-rs17, Hormad2, Hsd17b14, Hunk, Ifitm1, Ifitm3, Igf2bp1, Il17d, Il23a, Inhbb, Ino80, Itgb7, Jam2, Kat2b, Kbtbd4, Kdm2b, Kirrel1, Lck, Ldb1,
Lefty1, Lefty2, Lrrc2, Macroh2a2, Magef1, Mc5r, Mcf2, Mdp1, Meaf6, Meis2, Mep1b, Mical1, Mir218-1, Mir27b, Mllt10, Mmp14, Mnd1, Mok, Mov10, Mrgpra9, Msantd3, Msantd5f10, Mtcl3, Mtmr11, Mtrfr,
Mup6, Myl1, Myl7, Mylpf, Myo1f, Naa10, Napsa, Ndufaf5, Nlrp4a, Nmnat1, Noxred1, Npr3, Nr0b1, Nsmaf, Nusap1, Ooep, Or2l13, Or3a1d, Or4k15b, Or8d4, Otx2, P4htm, Parp14, Pbx2, Pcyt1b,
Pdgfc, Pdzd4, Pecam1, Phlda2, Pla2g4c, Pmf1, Poglut1, Porcn, Pou5f1, Ppp1r14d, Pramel6, Pramel7, Prdm14, Prdm5, Prl2c3, Prl2c5, Prmt8, Prrx1, Psmg3, Ptpmt1, Qtrt1, Rassf7, Rcbtb2, Rcor2, Rdm1,
Rest, Rfx4, Rgs19, Rmdn2, Rnu2-10, Rp9, Rpp25, Rpusd4, Rrp1b, Rtkn, Rwdd2b, Sall1, Sema5b, Spic, Serpinb6c, Sfrp4, Shisal2a, Slc15a1, Slc28a1, Slc5a11, Slc7a3, Snhg5, Snora16a, Snora23, Snora69, Snora73a,
Snora73b, Snord3a, Snord3b4, Soat2, Srek1ip1, Stc2, Styxl2, Sytl1, Tcf7l1, Tcl1, Tdrd3, Ten1, Tet1, Tet2, Tex24, Tfap4, Tgm3, Them5, Tia1, Timcc, Tlcd1, Tle4, Tmem106a, Tmem14a, Tmem79,
Tnfsf13, Trim21, Trim43b, Tyw5, Ubxn11, Ufc1, Ung, Upp1, Use1, Usp13, Utf1, Uty, Vegfc, Vmn1r174, Vsig2, Ydjc, Zbtb8a, Zc3h7b, Zcchc10, Zfas1, Zfp142, Zfp219, Zfp280c, Zfp423, Zfp428,
Zfp57, Zfp7, Zfp747l1, Zfp764, Zfp773, Zic2, Zscan10

Gene list: Hdac1 Drug inhibition (0.5mM VPA for 16 hs) mouse GSE23956 sample 1804
Study: GSE23956
